Organism: Mus musculus
Source: BioGRID ORCS
Library: Mouse Tumor Suppressor Gene (TSG) targeted library (Elledge, 2021) (CRISPRn, knockout, Cas9)
Format: Pool, negative selection
Genes scored: 472
Analysis: MaGeCK
Hit criterion: Score.3 (FDR) < 0.1
Study: Martin TD (2021), PMID 34529489

Hits (13):
- Atg5 (autophagy related 5): MaGeCK Score 9.51e-10
- Stk11 (serine/threonine kinase 11): MaGeCK Score 9.52e-09
- Tgfbr2 (transforming growth factor, beta receptor II): MaGeCK Score 3.74e-07
- Stip1 (stress-induced phosphoprotein 1): MaGeCK Score 1.44e-06
- Pbrm1 (polybromo 1): MaGeCK Score 1.02e-05
- Rbm15 (RNA binding motif protein 15): MaGeCK Score 1.19e-05
- Vps13a (vacuolar protein sorting 13A): MaGeCK Score 1.38e-05
- Cbfb (core binding factor beta): MaGeCK Score 4.24e-05
- Ints13 (integrator complex subunit 13): MaGeCK Score 5.25e-05
- Ncor2 (nuclear receptor co-repressor 2): MaGeCK Score 9.43e-05
- Kdm6a (lysine (K)-specific demethylase 6A): MaGeCK Score 0.000132
- Med23 (mediator complex subunit 23): MaGeCK Score 0.000163
- Bcor (BCL6 interacting corepressor): MaGeCK Score 0.000235

Screen: Tumor cell survival in the presence of CD8+ T cells in C57BL/6 mouse pancreas cells expressing full-length ovalbumin, OT-I T cells 0.1 Ratio of effector cells/target cells
Hit genes are depleted upon KO in C57BL/6 mouse pancreas cells expressing full-length ovalbumin exposed to cytotoxic OT-I CD8 cells at a ratio of 0.1 to 1
Cells: C57BL/6 mouse pancreas cells expressing full-length ovalbumin (Pancreatic Cell Line)
Setup: T cell exposure, 6 Hours, OT-I T cells 0.1 Ratio of effector cells/target cells
Phenotype: cell proliferation
